# cefoxitin-6796

Organism: Homo sapiens
Source: Harmonizome dataset CMAP Signatures of Differentially Expressed Genes for Small Molecules
Set type: small molecule perturbation
Association: gene-small molecule associations by differential expression of gene following small molecule perturbation
Measurement: gene expression by microarray

Increased expression (99):
- A2M (alpha-2-macroglobulin)
- AAMDC (adipogenesis associated Mth938 domain containing)
- ABCA2 (ATP binding cassette subfamily A member 2)
- APOM (apolipoprotein M)
- ARHGEF4 (Rho guanine nucleotide exchange factor 4)
- ASAP3 (ArfGAP with SH3 domain, ankyrin repeat and PH domain 3)
- ATP6V0A2 (ATPase H+ transporting V0 subunit a2)
- BTBD2 (BTB domain containing 2)
- CACNG1 (calcium voltage-gated channel auxiliary subunit gamma 1)
- CALD1 (caldesmon 1)
- CFAP45 (cilia and flagella associated protein 45)
- CFLAR (CASP8 and FADD like apoptosis regulator)
- CHKB (choline kinase beta)
- CLBA1 (clathrin binding box of aftiphilin containing 1)
- CSNK1G1 (casein kinase 1 gamma 1)
- CTBP2 (C-terminal binding protein 2)
- CTIF (cap binding complex dependent translation initiation factor)
- DIO2 (iodothyronine deiodinase 2)
- DLG5 (discs large MAGUK scaffold protein 5)
- DOCK5 (dedicator of cytokinesis 5)
- DRC9 (dynein regulatory complex subunit 9)
- DTNA (dystrobrevin alpha)
- DTX3 (deltex E3 ubiquitin ligase 3)
- EPHX2 (epoxide hydrolase 2)
- ESR2 (estrogen receptor 2)
- FBLN1 (fibulin 1)
- FGF16 (fibroblast growth factor 16)
- FLOT1 (flotillin 1)
- FOXI1 (forkhead box I1)
- FXYD5 (FXYD domain containing ion transport regulator 5)
- GALNT12 (polypeptide N-acetylgalactosaminyltransferase 12)
- GJA4 (gap junction protein alpha 4)
- GMPR (guanosine monophosphate reductase)
- GNA14 (G protein subunit alpha 14)
- GOLGA8B (golgin A8 family member B)
- GOSR2 (golgi SNAP receptor complex member 2)
- GREB1 (growth regulating estrogen receptor binding 1)
- GSAP (gamma-secretase activating protein)
- GUSBP3 (GUSB pseudogene 3)
- HSDL2 (hydroxysteroid dehydrogenase like 2)
- HYI (hydroxypyruvate isomerase (putative))
- IFI27 (interferon alpha inducible protein 27)
- IFI6 (interferon alpha inducible protein 6)
- IFITM1 (interferon induced transmembrane protein 1)
- IFT27 (intraflagellar transport 27)
- IQCK (IQ motif containing K)
- ISG15 (ISG15 ubiquitin like modifier)
- JAK2 (Janus kinase 2)
- KCTD17 (potassium channel tetramerization domain containing 17)
- KLHL22 (kelch like family member 22)
- KSR1 (kinase suppressor of ras 1)
- LAMP3 (lysosome associated membrane protein 3)
- LPCAT3 (lysophosphatidylcholine acyltransferase 3)
- LYL1 (LYL1 basic helix-loop-helix family member)
- MET (MET proto-oncogene, receptor tyrosine kinase)
- MYH14 (myosin heavy chain 14)
- NEDD9 (neural precursor cell expressed, developmentally down-regulated 9)
- NEUROD4 (neuronal differentiation 4)
- NRSN2 (neurensin 2)
- OASL (2'-5'-oligoadenylate synthetase like)
- OSBPL10 (oxysterol binding protein like 10)
- OTUD3 (OTU deubiquitinase 3)
- PAICS (phosphoribosylaminoimidazole carboxylase and phosphoribosylaminoimidazolesuccinocarboxamide synthase)
- PER3 (period circadian regulator 3)
- PLCB1 (phospholipase C beta 1)
- PLPPR2 (phospholipid phosphatase related 2)
- PLXND1 (plexin D1)
- PTK6 (protein tyrosine kinase 6)
- PXN (paxillin)
- RALGAPA1 (Ral GTPase activating protein catalytic subunit alpha 1)
- RASAL2 (RAS protein activator like 2)
- RBM19 (RNA binding motif protein 19)
- RPL23 (ribosomal protein L23)
- RPL23AP32 (ribosomal protein L23a pseudogene 32)
- SIK3 (SIK family kinase 3)
- SIVA1 (SIVA1 apoptosis inducing factor)
- SLC12A4 (solute carrier family 12 member 4)
- SLC12A5 (solute carrier family 12 member 5)
- SLC16A5 (solute carrier family 16 member 5)
- SMARCC2 (SWI/SNF related BAF chromatin remodeling complex subunit C2)
- SNRK (SNF related kinase)
- SRSF5 (serine and arginine rich splicing factor 5)
- STAT5B (signal transducer and activator of transcription 5B)
- STK17A (serine/threonine kinase 17a)
- TAGLN3 (transgelin 3)
- TAOK1 (TAO kinase 1)
- TGM2 (transglutaminase 2)
- UBR2 (ubiquitin protein ligase E3 component n-recognin 2)
- VASH2 (vasohibin 2)
- VPS13D (vacuolar protein sorting 13 homolog D)
- VWA5A (von Willebrand factor A domain containing 5A)
- WDR62 (WD repeat domain 62)
- ZBED1 (zinc finger BED-type containing 1)
- ZBTB7A (zinc finger and BTB domain containing 7A)
- ZFHX4 (zinc finger homeobox 4)
- ZNF202 (zinc finger protein 202)
- ZNF571 (zinc finger protein 571)
- ZNF76 (zinc finger protein 76)
- ZNF778 (zinc finger protein 778)

Decreased expression (99):
ALPK1, ANXA2P3, APOLD1, ARID3B, BPGM, C14orf93, C22orf46P, CACNA2D2, CASZ1, CBL, CCDC9, CD3D, CD79B, CENPC, CEP97, CGA, CHRM3, CIDEC, CILK1, CORT, CUL9, CXADR, CYP2B7P, DAGLA, DGCR11,
ERMAP, ETAA1, FAM110B, FBRS, FBXL2, FIP1L1, FLT4, FMO4, FRS2, GAMT, GASK1B, GNG4, GPR27, GPRASP3, H2AC15, H2BC17, H4C3, INO80D, IRF2BP1, KIAA0319L, KIF13B, KLHL21, LIME1, LOC257152, LRCH1,
MAST3, METTL16, MFAP2, MRPL52, NME5, NNAT, NPIPB15, NT5E, PAQR6, PCDH12, PCDHB3, PCDHGB5, PDK2, PIP5K1A, PLA2G4C, PRF1, PRODH, RASAL1, RCAN3, RGS19, RNF2, S100A9, SCML2, SIRAL2, SLC38A12,
SLIT2, SOWAHC, SPAG4, STARD5, STEAP3, STIM1, SULT2B1, TBC1D17, TBX19, TCHH, TEP1, TFF2, TMSB15A, TNS2, TOM1, TSNAXIP1, TUBA3C, USB1, USP36, VGF, ZNF442, ZNF701, ZNF85, ZSCAN26
